Dapagliflozin ((2S)-1,2-propanediol, hydrate)_SW48
Homo sapiens, Harmonizome dataset Tahoe Therapeutics Tahoe 100M Perturbation Atlas

Dapagliflozin ((2S)-1,2-propanediol, hydrate) perturbation in SW48 cell line (Tahoe Therapeutics)

Set type: drug perturbation
Association: gene-drug perturbation associations by differential expression of gene following drug perturbation
Measurement: gene expression by RNA-seq

Increased expression (100):
SLC2A1, RPL3, RPS18, PCBP2, HSP90AB1, EREG, CPOX, BIRC3, FLOT1, EEF2, JARID2, GPRC5A, PPFIBP1, KMT2C, LMO7, NUP58, DDIT4, PHLDA1, MGAT5, P4HA1, DIAPH1, RPS12, NDRG1, HIVEP2, KDM6A,
COPA, TSC22D2, ANXA11, HOOK2, SLC20A1, HILPDA, MYH9, SORL1, WAC, LDHA, FOSL1, FAR1, LAMC2, KCMF1, FXR1, SQSTM1, SNX9, FHIP1A, ANXA1, PDIA6, SEC23A, EIF4G2, RREB1, YWHAZ, SEMA3B,
TPM3, HERPUD1, FAT1, GBE1, SRRM2, EIF4B, ZFP36, TFRC, CPEB2, HUWE1, SAR1A, PLAUR, RBPJ, GPR15, RPS3, DSPP, HSPA8, FYN, CCNL1, SETD5, TIPARP, HSP90AA1, HSPA9, GRB10, UBA6,
OSBPL10, MYO5B, ITPRID2, HNRNPU, CTNNA1, CTNND1, RNF145, TNFRSF10B, NPM1, HNRNPA1, TXNIP, TMEM123, PSAT1, MAP4K4, KRT18, CLIC4, CALR, RAD23B, TNIP1, GARS1, ANKRD11, PPP2R2A, EPHA2, PRPF40A, CTNNB1

Decreased expression (100):
GAPDH, CD55, TPT1, RPL35A, TMSB10, RPLP1, OXR1, RPS24, RPS6, RPS8, RAD51B, EMP1, HMGA2, PABPC1, SERPINB1, CDK13, RPL34, ACTG1, RPL8, RPL32, VTI1A, RPLP0, SLC12A2, RPS15, IMMP2L,
RPL19, UBE3C, TAF1D, RPS28, RPLP2, PHF14, DCBLD2, RPL7A, MTHFD1L, RPL13A, DDX56, AKAP9, SLCO1B3, RNF43, PDLIM5, JMJD1C, BPTF, HERC4, TNPO1, NF1, THOC2, TAS2R14, RPL4, ARF1, S100A9,
MAN1A1, PERP, RPL30, RALGAPA1, RPS6KA5, RPS25, PATJ, CCNH, RPL28, DOCK5, TUT4, BRAF, NAALADL2, ZNF207, ARL6IP1, CENPE, MT1X, RPS29, DLG1, RPL6, TRAF3, AGAP1, OGA, MARK3, IER3,
EIF1, BIRC6, RPL5, PTPRK, PAN3, KHDRBS1, MBD5, PPP1R9A, FOXN3, ZCCHC7, TTC3, ECT2, SERINC5, ASAP1, KDM2A, USP34, DYNC1H1, MDN1, CUX1, TCF12, NEMF, RRBP1, RNF216, NME2, ACTN4
